Gene set: BRD-K23553911
Species: Homo sapiens
Database: Harmonizome dataset LINCS L1000 CMAP Chemical Perturbation Consensus Signatures
Set type: small molecule perturbation
Association: gene-small molecule associations by differential expression of gene following small molecule perturbation
Measurement: gene expression by L1000 assay

Increased expression (286):
PYY2, TSPY1, PDE6G, IBA57, NEDD9, C22orf31, PHKG1, CDKL2, DBH, MARCHF6, HOXC8, DNAH3, SCN5A, ATP7A, CCDC6, HTRA2, EBI3, FNDC8, SLC6A4, OR2H1, ST7L, HS6ST1, EEF1AKMT2, RFX2, ALS2CL,
POU3F4, MMD, IFI44, PRB3, KANK3, PYY, KCNH4, SPEF1, COLQ, TMSB4Y, CCL22, ZBTB32, HNF1B, EFEMP1, AGER, SLC41A3, WRN, TULP1, CRYGC, DNASE1L2, IL21R, ALPP, TRPV4, GJD2, SF3B4,
OXT, OBSCN, SLC39A8, EHBP1, DDX60, FGF6, HRH2, VPS13B, BST2, TPSD1, PHF7, TGIF2, SLPI, PRB1, NOS1, PALLD, MCUR1, VGLL3, USP20, NKX6-1, MTDH, ATP10A, ITGB8, MBL1P, GPR37L1,
ASAP3, WNT7A, CATSPERZ, KLK14, DDX11, STK3, GLRA2, KCNIP2, PSG4, OTOF, CBX2, SEMA3B, RPS10, MAFK, IHH, CP, SNAI1, ERAP1, CBR3, CR2, ERG28, VGLL1, HSDL2, PREPL, SLC66A1,
STAC, PSORS1C2, ITPKC, MTRR, TWIST1, RFTN1, ADCY7, OSBPL3, PDZD2, HEG1, AQP6, TUBA4B, CHN1, DUOX1, LAMA2, ZNRF4, PSG7, GJA8, RB1, VAMP7, FBLN5, ARHGEF5, LMX1B, PHF11, MUC16,
ASCC3, PDCD2, MRPL34, C7, MOXD1, ITGB2, MAP3K19, SLC6A13, TRIM5, HABP4, ELL2, POFUT1, WNT8B, PDIA5, IL36A, RARRES2, SMARCA5, SPIDR, PCDHB6, CYP4F12, POU2F2, IGF2-AS, GRAMD2B, ESPN, AREL1,
DHCR24, PACS1, SGCE, SUMO3, IRF4, PRPF40A, RARG, AKAP4, ZBTB7B, CDK18, TNP1, SLC18A3, PCMT1, SAMD4B, HEY1, MCC, WWC2, TBX10, GPR107, AQP5, SSX3, ANOS1, PPA1, SLC1A3, MAL,
TCHH, CD1A, FANCE, ADGRB1, TNFAIP3, PCDHB12, PRRG2, SLC13A4, PSG5, MYH6, FAM30A, LAMP3, PTPN21, EGFR, CDX4, BTNL8, ZPR1, NAAA, SLC35A3, MEIS1, C11orf16, PPIL6, PRR4, FOXN3, PAPPA,
KCNQ4, UGCG, CHRNA3, ABHD8, ONECUT2, DONSON, PAICS, CRYBB3, CCDC70, OSMR, GPR135, ADAMTS8, CYB561, SMAD6, SLC19A4P, FER, BACE1, PARVA, SPTLC2, MBD1, FRMD1, HNRNPUL2, STK17B, LTA, PTGES,
PREP, MELTF, MAVS, PDZD7, SPANXD, ADRA2C, IL15, SPAG8, TAF6L, OR10H1, MTR, BAMBI, VWA8, IL1R1, UBL3, FRS3, CLDN9, TOM1L2, ANKRD26, HP, RBMS3, LGALS3BP, NPHS1, TFCP2L1, FZD6,
LYPLA1, TH, DSE, PNPO, SACS, KMT2D, RCN2, TRAK2, EMX2, ANO10, ACTL7B, SPIN1, SLC25A32, PCDHB13, SNX19, SCNN1A, DENND1C, FKBP1B, OVOL1, TOMM20, GNA15, USP32, KIF1C, GPRC5C, BATF3,
PKD2L1, OSBPL9, CYTH3, RAB14, NPR1, ERCC2, ANKRD53, ALDH1A3, CDH6, APH1A, TLX2

Decreased expression (414):
IFNA14, RNF41, IFNA16, CNKSR2, KIAA0408, MTMR8, MSRA, PAX4, CTAGE1, ADRM1, TLR8, MGAT4C, KCNV1, NSUN7, IFNA10, KCNN2, RIT2, BAIAP2L2, DENND2D, ANKRD34C, LPA, MC5R, LASP1, CD63, PRR13,
MYL6, GABRA6, OLFM4, TAS2R16, RAB26, MC2R, SFI1, OR2B6, XKR8, MCF2L2, KRTAP4-7, CADPS, CCDC121, MAGIX, ZNF674, ZNF507, GTPBP10, TMEM186, CDH9, GGA1, FAM13C, TAS2R1, RFPL1, PYHIN1, ZNF204P,
GNRHR, VENTXP1, ST18, KERA, GRM7, DIAPH3, USP29, GLS2, CBLN1, ADGRA3, ADAM22, ZNF675, LRRTM4, LZTR1, BTBD8, M6PR, EIF3D, RPA4, FPR2, PPEF2, DPY19L2P2, HAUS5, NAIP, CCL7, CCDC144A,
FAM204A, DCLK2, KCNB1, ZNF695, ZNF682, ADAMTS20, IFNA4, ZNF74, SYCE1L, IFNA5, PRSS16, SLC2A3, MED15, CA1, POU1F1, ZNF80, TSPAN9, ZNF492, COPZ1, CDH10, XRCC6, TMEM144, THPO, ADCY10, RAVER2,
HNRNPA1, DGKB, POLR1HASP, GRIN2B, GPR85, TXLNA, FUT9, HAO2, CFAP68, NAP1L2, ADAM7, ZNF235, PPBPP2, CLCA3P, TAAR2, KCNJ10, BSN, PIMREG, DMP1, FAM114A1, SLITRK2, SEMA3E, OTUB1, RHPN1-AS1, TIAM2,
TLL1, SMTN, ZNF407, ZNF280A, FBXO4, AJAP1, DLG2, DPY19L1P1, RAB36, GGA2, ZNF287, GPX5, CCDC177, ITPR1, ZNF471, OR6A2, MMP9, TSHR, CRTAM, GNAT3, CDY1, OR2B2, PPP4R3B, STYK1, MMP20,
ZNF234, CCR1, ITGB1BP2, PIK3C3, SMAD5-AS1, LAG3, KIAA0319, TEX12, DPYSL4, ARSB, KIAA1549L, PUM1, BPESC1, GDI2, TRIM27, KNL1, RARS2, ADAMTS6, RIC3, TCEAL2, S100A12, MPO, NR0B1, TBC1D30, NOX3,
FSHR, HRH4, TAS2R8, GNAZ, PMFBP1, DRG1, PSMB3, DIRAS2, ACVR2B-AS1, HIP1R, EIF3L, NMBR, ZNF214, DHDDS, FAM135A, SH2B1, PTGES3, NUMA1, NRDE2, ZNF780B, PPP1R12B, CEACAM8, NIPSNAP3B, CNTN5, COLEC10,
TAB1, SLC30A4, HDHD5, RELN, KLHL22, B3GALT5, GZMK, ZNF804A, SH3GL2, FOLH1B, FASTK, MROH9, IFNA8, MARCKSL1, HNRNPA3P1, TCF20, MMP16, ESYT1, LHCGR, ZNF529, SCAMP5, GPR162, PCBP2, ABCD2, CLEC5A,
NDUFB2, COMT, MMP8, TNMD, PPFIA4, OR2J3, AGTR2, KLRG1, FOXA1, SLC8A1, GRM1, DLG3, NSUN5P1, PCYT1B, HGS, GLA, NALF1, MOBP, DEFA5, KRTAP9-9, NSUN5, KIAA0319L, HMGXB3, ZFY, CADPS2,
KMO, PHB2, GABRB1, EIF2B1, SLC17A7, IPO13, FCGR1A, GCM2, FAM120C, GAL, PHIP, ZBTB33, RANBP1, PKD1, BMX, WRNIP1, THUMPD1, ARHGAP25, SPINK4, FKBP15, CEP97, SCGB1D1, CYLC1, SPIN2A, MSTN,
TENM1, ABCC9, PAQR5, OR2W1, TRIM44, JUP, RBFA, PHOX2A, THNSL1, ST8SIA1, NEU3, TNFRSF1A, BSDC1, MYRIP, CSF3R, CFAP43, THAP9, LPAR4, COL19A1, FCER1G, PLAAT1, PKD2L2, QSOX1, NUBP1, NOL4,
CLEC4E, MAPK1, APOBEC1, ZNF345, CRKL, CD6, PKDREJ, TRPC5, ACADVL, TP53I11, RERGL, POLDIP3, LINC00474, LAIR1, PLA2G7, ZNF484, C1orf21, PDZRN4, KPNA6, PHF14, H2AC8, CENPM, SLC25A38, SPO11, SLC2A4,
ANO1, LINC00588, BCO1, CCL8, HRK, MOG, KLRC3, IGSF6, MRNIP, MPPED2, JARID2, BANP, POLE, XCR1, ZNF81, ELAVL4, OR2F2, DNAJC28, MC3R, DGKE, CCDC71, ZIC3, IFNA7, SEMG1, SPG7,
CROCCP2, BRS3, PWAR5, PDE6C, COPS7A, GYS2, TMEM258, ATP6V1E1, ARFGAP3, FRK, OGN, TMEM39B, PLCH1, ARG2, PADI4, TSC2, ZBTB3, PCDHGB6, TNP2, SLC61A1, BCAN, RAG2, NALF2, CSN1S1, RNF128,
RNFT2, DGCR8, CACNB2, FAM90A1, MLNR, AMELX, KCNJ6, SNU13, IFNA21, AGO1, HIRA, NETO2, PLBD1, NPVF, HEXA, STX4, TBCB, DHFRP3, CNOT2, PPFIA2, PARK7, LONP2, CYP39A1, GTPBP1, UFD1,
PPP1R17, PMM2, NRSN2, GPR19, ZNF571, ZNF157, ANKRD55, SUV39H2, DSCR4, PRTN3, IFFO1, ADRA1D, CTDP1, INPP5J
